Organism: Homo sapiens
Source: Enrichr library LINCS L1000 Chem Pert Consensus Sigs
Set type: genes differentially expressed after treatment with a drug or compound
Resource: https://maayanlab.cloud/sigcom-lincs/#/Download

Up-regulated or higher (246):
KRT81, GNAQ, SMAD3, GSN, DDX21, PALLD, DUSP6, WDR3, ALB, ACTR2, PAPSS1, ADO, SPEN, GBP1, SHC1, BIK, IGFBP3, SERPIND1, ALDH1A2, RRP1B, PEG3, FAM120A, MAD1L1, COL4A1, CCL2,
TOPORS, CCL20, SCGB2A1, VDR, SOX9, LIMK2, FKBP5, ACOT7, ACSL3, LDLRAD4, AHCYL1, CALD1, MYO5C, ESRP1, SRSF10, POLR2K, ZFHX3, ASCL1, DDX42, FUCA1, EIF5B, IER3, ACAA1, ETFB, JAG1,
PNKP, NT5E, MMP12, CRK, MIEF1, SLC39A14, GUCY1A1, COPS2, COG7, ESF1, RRAGA, FASTKD5, CALB1, TACC1, MFAP5, SMTN, RIPK4, GNPTAB, COL18A1, NID1, ARPP19, PNMA1, RDH14, CTR9, ID3,
NDC1, SLC1A1, RPN2, LGALS2, IFI44, NOP16, SLC5A6, TMC5, UTP3, ETS2, FABP1, PAK1IP1, PID1, WT1, ACTA2, PTGIS, LGALS3BP, ZBED4, APOC3, PDE8B, BAG5, FYB1, TIMP3, SFRP1, SLC25A1,
MLEC, BIRC3, MICAL2, MAPK1, FLG, GSTP1, CRIP1, OGN, MDK, TRPM4, PDP1, RRS1, PITPNB, POLR1C, COL1A2, SPARCL1, RANBP6, HSPA4, ZNF512B, PACSIN2, OAS3, UTP14A, C3, U2AF1, MAD2L1BP,
APOA2, DEGS1, AHCY, SERPINA5, PTGES, FAM171A1, SRC, PSME3, PNN, KLK5, NAA15, SULT1A1, CD1B, SNX1, GAS7, ALDH1A3, CCNL2, GRWD1, SLAMF1, CPSF1, EREG, FXYD3, DNAJA1, IFI44L, AMBP,
ORM1, ASRGL1, AHR, VAMP3, CDK2, COL15A1, ARHGAP29, PCP4, HSD17B1, TIMM22, F13A1, TSPYL5, GABRP, GNL2, ZNF12, IL6ST, ARNT2, APOA1, DPYSL3, EIF3A, NTRK2, CTTN, CDC42EP4, DCBLD2, APOM,
CCL8, APOB, ASAP2, LAP3, GREB1, FILIP1L, PIK3R1, MGP, POSTN, CIAO3, MX1, THBS1, ANO1, RCAN1, SFRP4, EFNB2, UBE2G2, PTP4A2, TNFAIP2, NKX2-1, CLDN1, IFI27, RAB25, RBM15, PXMP2,
SLC25A32, GIMAP6, EHF, KCTD12, UFM1, DGAT1, DNALI1, ABAT, EMP1, TOMM20, NBL1, NAAA, AHSG, AFP, POLR2L, ALDOA, LRRFIP1, SLC39A4, MYBL2, SLC16A1, ALDH2, THOC2, DKK3, ANKLE2, CD93,
COL6A3, ISG15, ITIH3, ADH5, GSDME, MCAT, MYRF, SEMA3B, PPP1CB, SIRT3, RPS4Y1, COL4A2, CD1E, SLC26A2, LAPTM4B, NPY, ITPR1, CHST2, EGR3, CXCL11, IGFBP2

Down-regulated or lower (246):
OXTR, OSBPL10, DNAJC12, MPC2, CEMIP, LIMCH1, TGIF1, DENND1B, WDTC1, PLIN1, TIA1, CREM, SPRR3, RGS2, NRIP3, MT1X, SGK1, MAGEA3, MAN1C1, GSTT1, QPCT, AQP3, YPEL5, PFKFB3, MPO,
AKR1C3, RHCG, CXCL6, KLRB1, DOK5, NTS, PRKACB, CFD, S100P, GALC, TMEM176B, MAGEA6, GRIA2, VOPP1, NAGK, ASNS, SRPK2, CCDC90B, TRIB3, TXNDC9, KEAP1, GSTA4, LYRM1, PPARG, RAP1GAP,
ADA2, DDAH1, HSD17B11, S100A11, DDIT3, PDE4D, CBR3, BZW2, APOD, RHOBTB3, CBR1, TSPAN12, PRF1, CHRDL1, MS4A3, LBH, CEBPA, MAPKAPK2, GALNT14, PCNA, MYL12B, CST7, BASP1, TIMM17B, FZD10,
MGLL, ADGRG6, ITM2A, TUBB2A, CDK14, DACT1, PLIN2, P2RX5, UCP2, PPFIBP2, SEL1L3, HBP1, CTSW, NR0B1, RAB20, PRPS1, FXYD5, FGF13, TES, NPL, RHOB, CYB5R2, GRAMD1B, ATP2A3, TYROBP,
RAB15, PLS1, SERPINE2, CD37, PAPSS2, BLVRB, GNLY, LXN, CXCL5, TCN1, IKBKE, PHKA1, CD55, NAMPT, NREP, RND3, LACTB2, CYTL1, MMADHC, MS4A1, HDDC2, ABHD4, ACSL1, GOLGA8H, BLNK,
HOPX, PRDX2, ANKMY2, GYPC, NES, AKR1C1, SLCO4A1, IGF1R, MORC4, IMPA2, GULP1, TCIM, ECM1, SPART, ME1, BCHE, LPL, HNRNPH1, HSPA1A, NRCAM, ELANE, UCHL1, IGFBP4, ZSCAN18, FCGR3B,
RRAGD, CRYAB, TGFBR3, TFPI, PIP, SMAP1, TSPAN13, ABCG2, ALAS2, DHRS7, PDCD4, REXO2, STX7, GREM1, FABP4, HILPDA, ZHX2, TMEM176A, CTPS2, HMGN3, NEBL, SERPINB4, SLC38A6, ABHD6, VBP1,
TRIM29, NXT2, PLPP2, ACAA2, UPP1, ZNF586, HMOX1, ATG14, LYPD3, CLC, MMP1, MAMLD1, ORC4, SQSTM1, RPL39L, CENPU, GOLPH3L, JCHAIN, MAP7, CDKN1B, JADE2, SUPT3H, ADM, PCSK1, HEBP2,
EFNA1, PLBD1, SLC4A1, PERP, PTPRD, S100A4, ADD2, POLE2, MYL4, BGN, CD40, ACTC1, FTH1, TBL2, LSP1, PIM2, AUTS2, AMIGO2, TIMP4, EHD3, CYP4F3, AHSP, HSPA2, KLF2, APOC1,
AKR1C2, PCCB, TSC22D3, UXT, ZMYM2, SLC7A5, CXCL12, MOSPD1, CCL18, SLCO4C1, RAB29, ALOX5AP, MANSC1, MAGED2, HERPUD1, MNAT1, PPP1R3C, PSMD10, PHLDA1, PCOLCE2, TRAF5

Set: H-7
